Organism: Mus musculus
Source: Enrichr library RNAseq Automatic GEO Signatures Mouse
Set type: genes differentially expressed between conditions of a GEO RNA-seq study

Up-regulated or higher (250):
Nfya, Ppil4, Pank4, Pygl, Rpsa-ps10, Rbbp5, Mcrs1, Nfrkb, Krt10, Psmd9, 5330438D12Rik, Tmem129, Tti2, Txn2, Dyrk1a, Dohh, Puf60, Smu1, Jmjd6, Hnrnpa2b1, Naa25, Snrnp48, Dlc1, Purb, Zbtb48,
Tcim, Cbll1, Sf3b3, Patl1, Nuf2, Morc3, Hycc1, Cdk11b, Gpat3, Mrpl47, Naa15, Armc6, Mul1, Chst1, Oser1, Tbrg4, Ccdc174, Ppp4r3a, Slc7a6os, Pex11a, Atad1, Ccnk, Paxip1, Cxxc1, Grwd1,
Dclre1b, Ppp5c, Cdk17, Trmt112, Rad1, Zfp865, Eif2b4, Pim3, Tdg, Fitm2, Tspan4, Cdc34, Socs7, Eif4a3, Cops8, Tmem41b, Casp8ap2, Pramel12, Dhx30, Nelfa, Atg16l1, Mcm2, Smndc1, Rabggtb, Plrg1,
Zfp319, Kntc1, Sde2, Parp10, Sass6, Vma22, Brd2, Smg5, Utp4, Thrap3, Irf2bp1, Gm21092, Dnajc16, Rab40c, Nr4a1, Fubp1, Cbfb, Faf2, Sf3b4, Zfp629, Bub3, Ufd1, Mtmr2, Gm42927, Chtop,
Ap1m1, H2-DMa, Ddx23, Plekhm2, Hdgfl2, Zfp101, Apc2, Yju2, Tab3, Szrd1, Dhrs9, Blzf1, Zbtb39, Polr3h, Gmeb1, Nhlrc2, Dhx38, Slc25a12, Arl6ip6, Kat7, Usp36, Rsrc2, Epm2aip1, Hnrnpr, Ppp2r1a,
Fam107b, Rnf44, Chka, Flcn, Map7d2, Plin2, Tcp11l2, Acsl1, Ddx19a, Sf3a1, Gm15937, Zfp787, Ice1, Gm21769, U2af1, Cbfa2t2, Ppp1r10, Amotl2, Depp1, Lin9, Fbxw11, Zfp768, Cpsf7, Sdcbp2, Hbp1,
Cyth2, Pnn, Rpp30, Pes1, Trmt1, Med1, Pias4, Sh2b2, Mroh2a, Map2k7, Nmbr, Ankrd54, Cers3, Brix1, Lin7c, Rictor, Eaf1, Cyth1, Hnrnpll, Tasor2, Btbd3, Tmem33, Hnrnpdl, Ddx47, Ptbp2,
Ccdc86, Cyb5d1, Zrsr2, Lats1, Pttg1ip, Chd5, Pkdcc, Nop14, Get4, Stam, Gm9958, Rc3h2, Sowahc, Cstf2t, Crebzf, Glul, Eif3d, Api5, Cebpa, Sf3a2, Lemd2, Dusp4, Dnttip2, Mcm5, Mapkapk2,
Uck1, Dnah17, Ccnt1, Raf1, Qrich1, Trib1, Rbm27, D030056L22Rik, Elavl1, Rbmxl1, Rabl6, Ywhab, Gxylt1, Polr2m, Gm10382, Aaas, Zfp746, Ccdc124, Mief1, Nsl1, Rsl24d1, Spata2, Rad52, Pptc7, Ddx39a,
Ube2g2, Ccdc47, Mief2, Nup50, Tcerg1, Prpf3, Lsm8, Cisd1, Uspl1, Smurf1, Rbm18, Ppan, Champ1, Zfp869, Zfp282, Tmem72, Nsun5, Gda, Wdr82, Cactin, Mthfd2l, Scnm1, Gm10557, Lamtor1, Tent4b

Down-regulated or lower (250):
1600014C10Rik, Aarsd1, Abhd13, Abhd3, Acad10, Acad11, Acad12, Acadsb, Acadvl, Acat1, Acbd4, Acox3, Acsf3, Acss2, Acy3, Adhfe1, Ahcyl1, Alad, Aldh3b1, Aldh3b2, Aldh7a1, Als2, Apoo, Apool, Aqp7,
Arfgef1, Arrb1, Art3, Asl, Atf6, Atp11b, Atp1a2, Atp2b4, Atpaf2, Azin2, B3galt2, Bbs5, BC017158, Bckdhb, Bckdk, Blmh, Bnip1, Borcs7, Bphl, C8g, Camk2d, Cav1, Cbr2, Ccdc107, Cd151,
Cdk14, Cdk16, Cdkl2, Cdo1, Cep63, Cers4, Ces1f, Chid1, Chmp6, Cib2, Cmbl, Cndp1, Cog7, Commd1, Commd10, Coq4, Cpt2, Csad, Csf2rb, Ctps2, Cyb5b, Cyp2f2, Cyp51, Dars2, Dcaf6,
Dcbld2, Dcxr, Ddx28, Dglucy, Dhrs1, Dhrs11, Dhrs4, Dhx32, Diaph2, Dis3l2, Dock11, Gpt, Dus2, Ehbp1l1, Eif2b5, Elmod3, Erc1, F8, Fads2, Fah, Fam216a, Fggy, Flot1, Fntb, Fsd2,
G6pc3, G6pdx, Gale, Ganc, Garnl3, Gatc, Gcdh, Gemin5, Gfm2, Ghr, Glud1, Gm27029, Gm2a, Gm57858, Golga4, Gspt2, Gstm1, Gstm2, Gstt3, Gstz1, Gtf2b, H1f2, H3c14, Hacl1, Hdhd3,
Hsd11b1, Ift22, Igfals, Impdh1, Inca1, Inpp5a, Irak1, Kat2b, Kcnj14, Kctd3, Klra6, Lacc1, Lamtor5, Lancl2, Lep, Lfng, Lix1, Lrg1, Lrrc24, Lrrc27, Mapkbp1, Marchf2, Mblac2, Mccc2, Mknk2,
Mmab, Mmut, Mpdz, Mpv17l, Msh3, Mst1, Msto1, Mtmr10, Mvk, Nabp1, Nbas, Ndufa1, Ndufs1, Ndufs4, Negr1, Nemf, Nr1h3, Nsdhl, Obi1, Oma1, Pcca, Pccb, Pdcl, Pdk1, Pdxdc1,
Pex11b, Pfkfb1, Pgghg, Phkb, Phkg1, Phyhd1, Pkig, Plcb3, Plin4, Pomt1, Ppm1l, Ppp4r3b, Ptgfr, Ptgr3, Rab3d, Rad9b, Ralgapa2, Rasa1, Retsat, Rexo2, Rnf123, Rnf150, Rnf181, Rnft2, Rpusd3,
Satb2, Scarb1, Scn7a, Sdad1, Sepsecs, Septin6, Sfxn5, Siae, Slc25a11, Slc36a2, Slc43a2, Slc7a6, Smarcc2, Smg6, Snapc2, Snx14, Sort1, Steap4, Stom, Stx8, Sucnr1, Syn2, Tbc1d32, Tbcd, Tecr,
Thbd, Tlcd1, Tm7sf2, Tmem143, Tmem168, Tmem175, Tmem205, Tnpo2, Tsc22d1, Tsfm, Tshr, Txndc17, Tyw3, Ucp2, Ufl1, Ufsp2, Ugt1a6a, Ugt1a6b, Vnn3, Vti1a, Vwa8, Wdr13, Wdr6, Yif1b, Zfp407

Gene list: 407 Zfp407 Glucose Glut4 GSE64757 1
Study: GSE64757
